CPC007 A549 6H-BRD-K22215695-10.0
Homo sapiens, Enrichr library LINCS L1000 Chem Pert

Set type: genes differentially expressed after treatment with a drug or compound
Resource: https://clue.io/

Up-regulated or higher (61):
- KCTD5 (potassium channel tetramerization domain containing 5)
- COIL (coilin)
- ALMS1 (ALMS1 centrosome and basal body associated protein)
- COCH (cochlin)
- BAHCC1 (BAH domain and coiled-coil containing 1)
- FBXO11 (F-box protein 11)
- ARFIP2 (ARF interacting protein 2)
- RRP1B (ribosomal RNA processing 1B)
- KLHL26 (kelch like family member 26)
- TBC1D1 (TBC1 domain family member 1)
- UFM1 (ubiquitin fold modifier 1)
- GINS3 (GINS complex subunit 3)
- C1orf35 (chromosome 1 open reading frame 35)
- ANAPC5 (anaphase promoting complex subunit 5)
- AMDHD2 (amidohydrolase domain containing 2)
- LARP1 (La ribonucleoprotein 1, translational regulator)
- POU3F2 (POU class 3 homeobox 2)
- EDA (ectodysplasin A)
- SLC5A6 (solute carrier family 5 member 6)
- SLC14A2 (solute carrier family 14 member 2)
- ITGA8 (integrin subunit alpha 8)
- HEMK1 (HemK methyltransferase 1, mitochondrial release factors N(5)-glutamine)
- FAM149B1 (family with sequence similarity 149 member B1)
- EPOR (erythropoietin receptor)
- F3 (coagulation factor III, tissue factor)
- ZXDB (zinc finger X-linked duplicated B)
- CRBN (cereblon)
- ZNF821 (zinc finger protein 821)
- AAGAB (alpha and gamma adaptin binding protein)
- CCL25 (C-C motif chemokine ligand 25)
- C2CD5 (C2 calcium dependent domain containing 5)
- ADCY2 (adenylate cyclase 2)
- BAIAP3 (BAI1 associated protein 3)
- BABAM2 (BRISC and BRCA1 A complex member 2)
- CCKAR (cholecystokinin A receptor)
- CYP2E1 (cytochrome P450 family 2 subfamily E member 1)
- TRIM13 (tripartite motif containing 13)
- GFRA3 (GDNF family receptor alpha 3)
- DMWD (DM1 locus, WD repeat containing)
- CPN2 (carboxypeptidase N subunit 2)
- CALM1 (calmodulin 1)
- CYP51A1 (cytochrome P450 family 51 subfamily A member 1)
- HEATR1 (HEAT repeat containing 1)
- PRSS23 (serine protease 23)
- KLK13 (kallikrein related peptidase 13)
- ADH5 (alcohol dehydrogenase 5 (class III), chi polypeptide)
- ARHGAP35 (Rho GTPase activating protein 35)
- ELK4 (ETS transcription factor ELK4)
- AFF1 (ALF transcription elongation factor 1)
- KDM3A (lysine demethylase 3A)
- EIF1AX (eukaryotic translation initiation factor 1A X-linked)
- CAPN9 (calpain 9)
- GYPA (glycophorin A (MNS blood group))
- KDELR2 (KDEL endoplasmic reticulum protein retention receptor 2)
- GPR22 (G protein-coupled receptor 22)
- ALOX5AP (arachidonate 5-lipoxygenase activating protein)
- B4GALT4 (beta-1,4-galactosyltransferase 4)
- AURKA (aurora kinase A)
- CREB1 (cAMP responsive element binding protein 1)
- ARL4C (ARF like GTPase 4C)
- ZNF148 (zinc finger protein 148)

Down-regulated or lower (60):
- ZNHIT2 (zinc finger HIT-type containing 2)
- DDB2 (damage specific DNA binding protein 2)
- RXYLT1 (ribitol xylosyltransferase 1)
- VPS26C (VPS26 endosomal protein sorting factor C)
- NRAS (NRAS proto-oncogene, GTPase)
- ATXN7L1 (ataxin 7 like 1)
- CLTB (clathrin light chain B)
- AHCYL2 (adenosylhomocysteinase like 2)
- CTSE (cathepsin E)
- FUBP1 (far upstream element binding protein 1)
- COL18A1 (collagen type XVIII alpha 1 chain)
- MBNL1 (muscleblind like splicing regulator 1)
- KLHL9 (kelch like family member 9)
- ZNF783 (zinc finger protein 783)
- TRIB1 (tribbles pseudokinase 1)
- CUL9 (cullin 9)
- ZFTA (zinc finger translocation associated)
- PSMB10 (proteasome 20S subunit beta 10)
- OPCML (opioid binding protein/cell adhesion molecule like)
- MELK (maternal embryonic leucine zipper kinase)
- KAT7 (lysine acetyltransferase 7)
- FBXO7 (F-box protein 7)
- CYP1A1 (cytochrome P450 family 1 subfamily A member 1)
- PIK3R4 (phosphoinositide-3-kinase regulatory subunit 4)
- DCT (dopachrome tautomerase)
- CLPTM1 (CLPTM1 regulator of GABA type A receptor forward trafficking)
- ZNF787 (zinc finger protein 787)
- ACOX3 (acyl-CoA oxidase 3, pristanoyl)
- NIT1 (nitrilase 1)
- COLGALT2 (collagen beta(1-O)galactosyltransferase 2)
- ZNHIT3 (zinc finger HIT-type containing 3)
- CCND3 (cyclin D3)
- KHDRBS3 (KH RNA binding domain containing, signal transduction associated 3)
- ITGA2B (integrin subunit alpha 2b)
- PPP1R17 (protein phosphatase 1 regulatory subunit 17)
- RNPS1 (RNA binding protein with serine rich domain 1)
- DMAC2L (distal membrane arm assembly component 2 like)
- LOX (lysyl oxidase)
- DNAI2 (dynein axonemal intermediate chain 2)
- CLOCK (clock circadian regulator)
- CAMK2A (calcium/calmodulin dependent protein kinase II alpha)
- COL2A1 (collagen type II alpha 1 chain)
- SYPL1 (synaptophysin like 1)
- LHCGR (luteinizing hormone/choriogonadotropin receptor)
- COG7 (component of oligomeric golgi complex 7)
- ZNF79 (zinc finger protein 79)
- DCAF8 (DDB1 and CUL4 associated factor 8)
- GNAT1 (G protein subunit alpha transducin 1)
- SLC25A46 (solute carrier family 25 member 46)
- ATP2B2 (ATPase plasma membrane Ca2+ transporting 2)
- PRY (PTPN13 like Y-linked)
- ZNHIT6 (zinc finger HIT-type containing 6)
- ITIH4 (inter-alpha-trypsin inhibitor heavy chain 4)
- PRKCI (protein kinase C iota)
- SDHB (succinate dehydrogenase complex iron sulfur subunit B)
- ACAD8 (acyl-CoA dehydrogenase family member 8)
- ANO2 (anoctamin 2)
- CDC45 (cell division cycle 45)
- DENND3 (DENN domain containing 3)
- ETFB (electron transfer flavoprotein subunit beta)
